Gene set: Rna Sequencing Hepatocytes Dr-Derived GSE114436 1
Species: Mus musculus
Database: Enrichr library RNAseq Automatic GEO Signatures Mouse
Study: GSE114436
Set type: genes differentially expressed between conditions of a GEO RNA-seq study

Up-regulated or higher (250):
Col1a2, Nhsl2, Dnah2, Upk3b, Ackr4, Msln, Pcdhb11, Neu3, Angptl7, Col14a1, Nrxn2, Tenm4, Ccl19-ps4, Ptprb, Lrrn3, Irag2, Nfe2l2, Ccl19, Slc9a5, Fmod, Cyp4f16, Ptgs2, Loxl1, Tmem164, Hoxb4,
Scube3, Cdh11, Limch1, A4galt, Nck2, Slc28a2, Hoxb2, Smim30, Adgrf5, Pygb, Tm4sf1, Enc1, Tmem252, Cand2, Adam8, Dpt, Clec4a2, Mrc1, Gls, Timp1, Clec4f, Erbb2, Rnf150, Dock11, Lypd6,
Csrp2, Asb4, Fndc10, Col3a1, Usp43, Endou, Crim1, Slc15a2, Clcf1, Sox4, Mamld1, Pik3r5, Inka1, Rims3, Cd22, Dsn1, Akap6, Gpr65, Svep1, Itgb8, Fgd1, Apc2, Pira1, Cdkn2c, Dnase1l3,
Havcr2, Camk1, Desi2, Fam171b, Unc119, Vill, Gramd1b, Rims2, Dram1, Plxna4, Pcdh18, Rab27a, H3f3b, Tal1, Rgs5, Procr, Sparc, Calml4, Dync2li1, Chka, Dcn, Id3, Daam2, Stab2, Kdr,
Gucy1a2, Pdgfd, Foxs1, Thsd4, S100a6, Flt4, Pcdhb9, Inhbb, Capg, Tgm2, Col6a5, Cpz, Gm16042, Rasal1, Cbr3, Chst11, Fkbp10, Tnfrsf26, Rhoc, Fhl2, Ackr3, Slc5a1, Mgat3, Fcgr2b, Ier5l,
Ednrb, Slc24a3, Inpp5j, Ptpn13, Gria3, Dlg2, Pkp1, Sh3pxd2b, Tceal8, Tox2, Plod2, Ca13, Kcnab1, Thy1, Prkar1b, Fam171a2, Adap1, Sema4d, Paqr8, Tmem86a, Bmper, Pak1, Slc7a6, Slc38a1, Bgn,
Bmal1, Shc2, Clec11a, Ehd3, Rrad, Cpxm1, Cd180, Cd63, Trpc1, Aqp1, Mid1, mt-Nd3, Hmga2, Pcdhgb6, Shcbp1, Ccdc120, Adgrd1, Sirpa, Pcdhga10, Phlda3, 9930111J21Rik2, Ntrk2, Gfpt2, Cd200, Ndrg1,
Htra1, Plxdc2, Abi2, Adgrg6, Ankrd29, Ripor3, Clec4g, Col8a1, B4galnt1, Dmpk, Adamts12, Gm10600, Lgi2, Antxr1, Kcnab2, Gsn, Ifi203-ps, Trim30c, App, Slc37a2, Fam180a, Pck2, Cx3cl1, Gm15433, Rab11a,
Cdkn2a, Cd36, Ace2, Plagl1, Eng, Tmsb4x, Gipc2, Ngp, Pkhd1l1, Rap2b, Sgk1, Ifngr1, Clip3, Mamdc2, Spc25, Lamc3, Scara3, Tspan3, Reln, Adcy6, Gpm6a, Cd5l, Tcaf1, Calhm5, Prrg4,
Stab1, Cpe, Nfkb2, Msrb3, Cd84, Tnxb, Nrarp, Myef2, Thbs1, Lpl, Igfbp7, Gvin3, Gm13301, Emb, Adamts5, Lnx2, Itgax, Ezh2, Spire1, Mfap4, Igsf10, Hpgds, Shisa9, Mpp1, Ifi211

Down-regulated or lower (249):
Ctsz, Rfx4, Atg2b, Scap, Cobll1, Serpina1d, Atp8b1, Ptgds, Acox3, Trim6, Tram2, Zhx2, Ide, Phkb, Nmrk1, Klhl21, Ugt3a2, Cbx5, Hgfac, Bnip3, Cd82, Pdcd4, Mup16, Erc1, Ido2,
Thrb, Ncoa2, Homer2, Rnf123, Slc39a4, Lrrc28, Extl1, Dap, Wdfy1, Rbm33, Klhl7, Phlda1, E130308A19Rik, Acvr2b, Slc25a45, Syne3, Acp3, Ctdsp2-ps, Ctsh, Inhca, Adra1b, Spen, Cry2, Asb2, Sdr42e1,
Mup19, Rps26, Smarca2, Prkcz, F9, Fitm1, Myo5b, Ankrd46, Dmac2, Pfkfb1, Furin, Arrdc3, Katnip, Dbp, Ift140, Zdhhc9, Arhgap42, Ascc3, Polr3g, Ptk2b, Lmbrd2, Gpcpd1, Nxpe2, Srd5a1, Zkscan5,
Zkscan7, Cped1, Pygl, Gjb2, Zfyve26, Plcxd2, Gpld1, Ncoa4-ps, Avl9, Tbc1d30, Vav2, Xbp1, Fras1, Foxn3, Hes6, Baat, Zbtb48, Reps2, Tbc1d13, Mief2, Ak4, Ap3b1, Mup5, Ganab, Lifr,
P2ry2, Cyp2j6, Srms, Gm14403, Xirp1, Dym, Epb41l4b, Acsm1, Mfhas1, Ndst1, Zyg11a, Ahcy, Gbf1, Capza1-ps1, Gm12611, Gramd2b, Acp5, Gm37102, Colec12, Whrn, Pard3, Arfgef1, Azin1, Pla1a, Kif13a,
Fnip2, Erap1, Sorl1, Syne4, Mpdz, Ces3b, Daglb, Nprl2, Stk35, Cables2, Paox, Tppp, Yipf6, Rab3ip, Atxn7, Foxa1, Cyp8b1, Prkar2a, Mup15, Sik3, Ddo, Tor1aip2, Ppm1l, Gm14400, Mpv17l,
Zbtb44, Prr16, Cadps2, Pank1, Sh3d19, Derl2, Ikbkb, Atg14, Cnnm2, Tec, Cops2, Pdxdc1, Rps19-ps6, Uck2, Prdm2, Nhsl3, Slc19a2, Fam184a, Rbbp6, Dtx3l, Sap18, Slc22a30, Dct, Grem2, Col15a1,
Cdk18, Galnt4, Phaf1, Stard4, Fbxo31, Anxa11, Spring1, Hlcs, Plbd1, Fam120c, Ulk1, Dennd4a, Slc2a2, Ripk2, Ttc7, Bhlhe41, Gbp11, Slc43a1, Usp2, Thrsp, Slc10a1, Npc1, Csrp3, Lgr4, Pank3,
Sult5a1, Lmf1, Lman1, Slc51b, Pde4dip, Ppp6r2, Grsf1, Ank, Jph1, Ly75, Npr2, Slc2a5, Iqgap2, Scly, Fam120b, Apom, Adtrp, Lztfl1, Rffl, Eef2k, Daam1, Atg9a, Arl5b, Ubr2, Nr2c1,
Xkr9, Mttp, Slc23a1, Maco1, Urad, Hsd17b2, Bcar3, Mia2, Akr1c14, Tiam2, Pigg, C1rl, Prkca, Arhgap26, Cela1, Mup-ps13, Pdxk, Nr1d2, Ptpn3, Per3, Zfyve1, Galm, Sfmbt1, Rarres1
